# systemic lupus erythematosus DOID-9074 human GSE55447 sample 1077

Organism: Homo sapiens
Source: Enrichr library Disease Perturbations from GEO
Set type: genes differentially expressed in disease samples or models against controls
Resource: http://www.ncbi.nlm.nih.gov/geo/

Up-regulated or higher (271):
A2M, ABRAXAS2, ACAA1, ACVR1, ADCK2, ADCY3, AGPS, AIFM3, AK2, AKR7A2P1, ALG9, ANKRD33, ANKS3, AP4E1, ARCN1, ARHGEF9, ARID5B, ASAP3, ATG4A, ATP5MJ, ATXN3, BRD3, BTN3A3, C16orf96, C1orf52,
CBLB, CBX4, CCDC112, CCDC152, CCT5, CCZ1B, CD38, CFB, CHCHD1, CHIC2, CIITA, CLCN6, CLNS1A, CNOT6, CNOT9, COQ5, CPXM2, CXCL9, CXorf38, CYB5R4, CYBB, CYP20A1, DDX21, DDX41, DDX60L,
DEFB106B, DENND2D, DENND5B, DHCR24, DNM1L, DOCK11, DVL3, EEF1AKMT3, EIF2AK2, EIF2S1, EIF4ENIF1, EIF4G3, ELMO2, ERGIC1, EXOC2, FABP2, FAM219B, FAM91A1, FCHO2, FCSK, FDX1, FERMT2, FERRY3, FIP1L1, FLRT2,
FNIP1, FUBP3, FUNDC1, GGCT, GLUL, GOLGA1, GPHB5, GPHRB, GRPEL2, HACL1, HAPSTR1, HDIP1, HELQ, HHEX, HIC2, HS6ST1, HSPH1, IFI27, IFIH1, IL18RAP, IL1R1, IPO8, ITFG1, JAK2, JARID2,
KCNMB4, KCTD2, KCTD9, KDELR2, KIAA0232, KLHDC8B, KLHL12, KLHL2, KLHL24, KLHL9, LAMB2, LDB2, LEF1, LINC00294, LINC00667, LOC100419583, LONRF1, LPCAT2, LRRC42, LYSET, MAP3K8, MAP4K2, MAPK13, MARK3, MCM6,
MCMBP, MED20, MEG3, MGMT, MINAR2, MKRN2, MOAP1, MR1, MRPS25, MSL1, MTHFD1L, NAIF1, NEMP1, NFYC-AS1, NIFK, NIPSNAP3A, NOAZFP, NOLC1, NOP14-AS1, NR1H3, NSRP1, NUP107, NUP133, NUP160, NUSAP1,
NXT1, ODC1, OIP5-AS1, OR52A1, OR8G2P, ORC2, OXR1, PAAF1, PCDHB14, PDCD11, PDGFC, PDLIM7, PDSS1, PELI3, PHC3, PHKA1, PHTF1, PLD1, PNKP, POLR3K, PPARG, PPP1R12A, PPWD1, PRORP, PRPSAP2,
PSMA2, PTPRJ, PUDP, QKI, RAB20, RAB22A, RAB7B, RAP2C-AS1, RBM45, RDX, RNU4ATAC, RP2, RSBN1, RSPH3, RUNDC1, SAV1, SDS, SEC23IP, SELENBP1, SH3PXD2A, SH3YL1, SLAMF8, SLC16A6, SLC1A3, SLC33A1,
SLC35B3, SLC35D4, SLC41A2, SLC43A2, SLC9A3-OT1, SMPD1, SMYD2, SNORD104, SNUPN, SNX16, SPIRE1, SSR3, ST3GAL5, STAC, STIM2, STT3A, STT3B, SUB1, SULT6B1, TESK2, TFAM, TFAP2D, TFRC, TGFA, TGFBR1,
TIMM17A, TIMM29, TMED10, TMEM127, TMEM144, TMEM209, TMEM248, TMEM35B, TMEM53, TMEM70, TMEM74, TNFRSF21, TPST1, TRUB2, TSTD2, TTL, TUT7, TYW1, UBXN10, UHRF2, UNC5C, USP38, UTP14C, VBP1, VIPAS39,
VPS35, VPS8, WASHC5, WDR41, XKR4, YIPF6, YOD1, YPEL1, ZBTB2, ZBTB38, ZFYVE26, ZNF138, ZNF217, ZNF219, ZNF283, ZNF516, ZNF609, ZNF800, ZNF841, ZSCAN25, ZZZ3

Down-regulated or lower (329):
ABCC9 ACAD11 ADAT1 ADRB2 AEBP2 AGK AK1 ANGEL1 ANKRD54 AP2A2 APOBEC3C ARF6 ARL14EPL ARL17A ARMC7 ARMH3 AURKAP1 BCL9 BEGAIN BIN3 C1orf50 C2 C7orf25 CAVIN3 CCDC102A
CCL20 CCL5 CCNB1IP1 CD163L1 CD247 CD6 CD7 CD8A CDHR4 CDIP1 CENPL CFAP119 CFAP73 CHD6 CKS1B CLDN19 CLEC4E COBLL1 COG7 COL5A1 COQ7 COX5B CRYGA CST6 CST7
CSTA DAPK3 DCAKD DENND11 DNAAF10 DNM1P35 DOK3 DOP1A DPCD DUSP16 DUX3 DUX5 EDN1 ELFN2 ENOPH1 EOMES EPCIP-AS1 FAHD2A FAHD2B FAM120B FAM216A FAM43A FANCE FGFBP2 FNTB
GABRE GADD45G GAREM1 GC GCSAML GIMAP8 GLYCTK GMPR GNAI3 GNB1L GNE GPC5 GPR132 GSTZ1 GTF2H3 GUCY2F GZMA GZMB H2AC21 H3C4 H3C6 H4C3 HBB HECTD4 HES4
HLA-DPB1 HLA-DRB1 HLA-DRB5 HNF1A-AS1 HNRNPA3P1 HOTTIP HOXA3 IFIT5 IFT20 IFT74 IGFL3 IL2RB INAVA INTS11 IPO7 IRAK2 ITK ITLN2 KBTBD11 KCNMB1 KIF21B KIRREL3-AS2 KLF17 KLHL22 KLRB1
LASP1NB LCNL1 LDLRAD4-AS1 LGALS9 LILRA4 LIN7B LINC00938 LINC01550 LMAN2L LOC100129307 LOC392196 LOC400743 LRRC3 LRRC38 LSM6 LTB4R LXN MAP4K1 MC1R MED12 MED15 MED26 MED28 MED9 MIIP
MIR181A2HG MIR519D MIR758 MNT MRPL41 MRPL52 MRPS14 MTA1 MTMR11 MTURN MYBPC3 MYCBP2 MYLIP MYOZ3 NANS NAPA NAT9 NCBP2AS2 NDUFA12 NF1 NKG7 NMNAT3 NOP58 NOS1AP NR2E3
NSFP1 NYX OAF OLIG2 OR2AT4 OR4C45 OTUB1 OXER1 P2RY8 PALB2 PCDHGA9 PDE6G PGA5 PGAP2 PGGHG PGM2L1 PGPEP1L PHC1 PHGDH PIN1P1 PISD PLEKHG4 PLEKHG7 POLR1E PON3
POP7 POTEC POU6F2-AS1 PPP1R16B PRAG1 PRSS36 PSENEN PSTK PTGS2 PTRH1 RABGEF1 RADIL RANGRF RBP1 RDH13 RDH5 RERE RHEBL1 RIDA RIMS2 RMND1 RNA18S5 RNF144B RNF186 RNU2-1
RNVU1-7 RPL21 RPL23A RPL24 RPL28 RPP14 RPS6KB1 RRM2 RRP12 RTF1 RUSF1 SAP30 SARS2 SCRN1 SDIM1 SECTM1 SFXN4 SH2B1 SH3BP4 SIK2 SIRPD SKA1 SKIC3 SLC16A4 SLC35E3
SLC4A7 SLC6A16 SLC6A8 SLC9B1 SMA4 SNORA10 SNORA51 SNORA73A SNORA73B SNORA77 SNORD125 SNORD3C SNRNP25 SORD SPATA6 SPATS2 SPDYE2 SPOCK2 SRRD ST6GAL1 ST6GALNAC2 STARD10 STMN3 SV2B SWI5
SYN1 TARBP2 TAS2R43 TCF3 TDRD7 TENM3 TENM4 TENT4B TLE4 TMED6 TMEM39B TPSB2 TRIM27 TRIM28 TRMT61A TSC22D4 TTC21A TXNDC11 UBE2D4 UBE4B UCA1 UFSP2 UIMC1 UNC13D USP17L6P
USP45 VPS35L VRK2 WDR77 WDR82 XPO7 XRRA1 ZBTB46 ZFHX2 ZG16B ZNF143 ZNF148 ZNF169 ZNF213 ZNF250 ZNF252P ZNF296 ZNF324 ZNF556 ZNF561 ZNF562 ZNF573 ZNF683 ZNF696 ZNF701
ZNF76 ZNF813 ZNF875 ZSCAN5A

Study: GSE55447
